DAGLA
Homo sapiens, Harmonizome dataset LINCS L1000 CMAP CRISPR Knockout Consensus Signatures

diacylglycerol lipase, alpha. This gene encodes a diacylglycerol lipase. The encoded enzyme is involved in the biosynthesis of the endocannabinoid 2-arachidonoyl-glycerol.[provided by RefSeq, Nov 2010] (NCBI Entrez Gene Database, 747)

Link: https://ncbi.nlm.nih.gov/gene/747
Set type: gene perturbation
Association: gene-gene associations by differential expression of gene A following perturbation of gene B
Measurement: gene expression by L1000 assay

Increased expression (250):
DNAJA3, MAP7, RTN2, COL4A5, P4HB, CA2, PHACTR2, ENPP2, MYBPC1, TNNT1, EEF1A2, GOLGA8A, FASN, PLOD2, TTN, ECHDC2, PRDX2, LYN, PDZK1, SLC6A8, SUB1, TCN1, MYL2, SMC1A, HHEX,
LGALS1, ACTA1, WNT5A, MB, PRC1, NNMT, KLHL41, HOXC6, PCLAF, GPR37, TBX3, MBL2, MMP1, TNNI2, BTBD3, MTCL1, SFRP1, PLAGL1, MYH2, CKM, ELANE, TXLNA, PILRB, OBSL1, TNNI1,
GNA11, FNDC3B, DUT, LY6E, ALDH1A1, NIBAN1, LGR5, RTL8C, CSRP3, KAZN, MTA1, ABHD17A, DIO2, CITED2, MYL1, LITAF, LSM5, DGKZ, HMG20B, RNH1, GABRP, ATP2A2, FNBP1, TPM3, IMPA2,
CYTH1, DES, PDLIM5, PDLIM3, ZDHHC11, ADO, GOLGA8H, ANAPC2, ACTN4, PGAM1, COQ8A, ABCA2, RAD23B, AKT1, TPBG, MAPK9, MITF, LMNB2, DMPK, TLE4, COL4A6, MS4A3, DNMT1, HS3ST1, NTS,
PPM1H, ZNF12, FARP1, SDC2, AMMECR1, MYBL1, TNC, CXCL14, MYBPC2, RUFY3, HSPB8, PAFAH1B1, ELP1, MSX1, NUSAP1, PCNT, FHL1, LDB3, SRSF1, PLPP2, CEP43, NEFH, MRPL12, OGDH, ZWINT,
SERPINB3, FABP4, WSB2, PTER, ACADVL, ACKR3, IRF8, IDO1, PIGB, UGCG, KRT7, PCNA, ATP2A1, ACTB, CCNL2, AZGP1, RPS6KA5, DLK1, EIF4G1, CXCL6, ZNF512B, PLEKHA5, MYLIP, NRGN, CDS1,
COX6A2, CALML5, ELAPOR1, RAD23A, SLC25A6, HBB, TSPYL5, ARID1A, UBE2S, CAMK2B, TFF3, ACSL1, WDR45B, CDC34, TXNIP, CTBP1, ROGDI, NR2F2, BSG, CHP1, DAPK1, YBX3, ZNF750, EHBP1L1, SLC25A11,
CDC42BPB, MYOZ2, CSAD, KRT17, SPAG6, HYOU1, CROCCP2, RAB40B, LIMCH1, TNNC2, PPL, NCOA3, NDRG2, CRISP3, KLHDC3, KCNK3, REV3L, BCAP31, PI4KA, STC2, CA3, TCAP, MGRN1, CCL8, EIF3B,
HDHD5, MSMB, KIF20A, PLXNB1, TOX3, MEX3D, H2AX, CADPS2, SMPX, NR2F1, GUCY2C, BNIP3, LGR4, CST3, ACTN2, FGFR3, AKAP8, CD36, COL21A1, RBM38, GSN, BAD, G6PD, INSM1, IDH2,
NOTCH2NLA, VAMP1, ABCC10, PSCA, CBX6, GAS1, RANBP1, LONP1, MYOT, RSRP1, ADCY9, SERPINB4, CAPN3, GPAA1, PMP22, PPFIA4, CGA, VLDLR, SLN, PCSK6, KRT23, FCER2, ARGLU1, GYS1, ANP32E

Decreased expression (250):
GPRC5A, TM4SF1, SLC1A1, CNOT4, EMP1, MT1X, LCN2, PEG10, ID3, HSPB1, LCP1, ATF3, H2AC6, BTG3, ASS1, TP53I3, TUBB2B, MT1G, MT1H, SGCE, SRPX, SYBU, CCL20, ZBED2, IFI27,
EVI2A, MDK, MAL, ICAM2, GPX7, MALL, MRPS16, FAM107A, CXADR, ADIRF, SSBP2, RGCC, MZB1, VSIG4, MT1HL1, FEZ1, CD9, HSPA1A, MGP, CHST15, SLC39A8, APOLD1, NUDT9, LGALS4, NEBL,
IL2RG, TFDP2, MLF1, MT1M, CEMIP, OLFML3, ARHGAP15, CD3D, CDKN1A, TSC22D1, ODC1, LMO3, FCGBP, LAMC2, TADA2A, GAP43, SLC12A2, IFI44, LYPD1, AREG, CTSZ, FABP1, LEF1, NGRN, TMBIM1,
FXYD5, IFITM2, NEDD9, STON1, EIF1AY, SMAD2, NAT1, CA12, CEACAM6, ZFP36L2, INPP4B, CXCL8, INHBA, CDH17, FOLR1, MT1E, CYBRD1, GPA33, CSRP2, MMD, H2BC5, PDCD4, MAP4K4, CXCL2, CEACAM7,
ORMDL2, CDH1, UBE2L6, FABP5, TSPAN8, SLC18A1, PELI1, CCN2, APOC1, HSD11B2, RELB, BTK, ITPRID2, CYP4B1, ALOX5AP, MRPL18, MT1F, GNG5, HTRA1, PCOLCE, ATP10B, ALDH3B1, IGF2BP2, PMEPA1, DOK5,
ACAN, PER1, KCTD12, SLPI, GSTO1, CTBS, CD4, RAB13, CTSD, BCAT1, MT2A, DNAJB1, GGPS1, S100A10, DAP3, CRYAB, REEP5, HDAC9, CYP1B1, AEBP1, PSMF1, AP2B1, ISG20, ELF3, TMEM100,
PITX3, EFNA1, FAR2, DPEP1, TIMP4, STAMBP, BMERB1, ARHGDIB, MAOB, RBKS, FOSB, OSBPL9, COLEC12, KLK10, SCNN1A, GBP2, COL6A3, ZPR1, WBP1L, SCRG1, NSG1, RNF144A, CRIPT, MACIR, EPS8L3,
SLC25A46, BTG2, NVL, S100A11, IVNS1ABP, SP110, SASH3, SMARCE1, TEK, LAMTOR3, THBS2, TIPARP, MX1, KIFAP3, NPTX2, SERINC5, MISP, LPAR6, IFI6, ASCC1, ACAA2, SPR, RCAN1, HMGCS1, ATG3,
SIRT5, LRRC15, ZIC1, TSG101, MGMT, BHLHE41, SORL1, RPS27L, ALOX5, CRELD2, BCL10, SAT1, KLK1, FTH1, SPRED2, IFT20, RIOX2, SCG5, BID, PARP12, CLTB, PRSS3, KIAA0040, SSX1, TFPI2,
METRN, CMAHP, BGN, MAGEA3, CRABP2, ITCH, DDIT3, ZFP36, ITM2C, WDR7, CLIC1, SATB2, LIF, PRR13, CEACAM1, PRKCI, SPOCK2, STYXL1, ABCG2, S100A14, LCK, OGA, LHFPL2, RPS26, C1QB
